# Differentially Expressed Proteins In Striatum Of 10 Mon HD Q175 Mice Vs Q20 PXD006302

Organism: Homo sapiens
Source: Enrichr library HDSigDB Human 2021
Set type: gene signatures collected for Huntington's disease research
Resource: https://www.hdinhd.org/

Genes (461):
AAK1, ABCC8, ABHD12, ABHD14B, ACAD8, ACADVL, ACE, ACOX3, ACTB, ACTN1, ACTN2, ACVR1C, ACVRL1, ACY1, ACY3, ADAM10, ADCY5, ADCY9, ADNP, ADORA2A, AGBL4, AGFG2, AKT1, AKT3, ALDH1A2,
ALDH1B1, AMACR, ANKDD1A, ANKRD63, ANKS1B, ANO3, APOE, ARHGAP20, ARHGAP25, ARHGAP31, ARHGEF4, ARMCX2, ARMCX5-GPRASP2, ARPP19, ARPP21, ARSB, ASAP1, ASL, ASPA, ASPH, ASS1, ATL3, ATP11A, ATP11C, ATP1A1,
ATP2A1, ATP2A2, ATP2B2, BAIAP2, BBS2, BCAS1, BCKDK, BCR, BSG, CA14, CA2, CACNA1C, CACNA2D3, CACNB2, CALCOCO1, CAMK2N1, CAMK4, CAMKK1, CAMKK2, CAMKV, CAP1, CAPG, CBR3, CBX5, CDK17,
CEP170, CERS1, CGREF1, CHD3, CHDH, CHRM4, CIT, CLIC4, CLINT1, CLU, CNPY4, CNTN6, COCH, COG1, COQ5, CORO2B, CPNE5, CRACDL, CRIP1, CROCC, CRYAB, CSMD1, CTC1, CTNNA2, CUEDC2,
CYFIP2, CYLD, CYP7B1, DAB2IP, DAGLA, DDX21, DENND4C, DGKB, DGKI, DGLUCY, DHODH, DHRS1, DHX29, DHX57, DIS3, DIXDC1, DLG2, DLG4, DLGAP2, DLGAP3, DNAJA2, DNAJA4, DNAJB1, DNAJC7, DNM2,
DOC2A, DRD1, DUS2, DUS3L, DUT, EIF2A, ELAPOR2, ELAVL3, ELFN2, ENDOG, ENPP6, EPHB3, EPHX1, ERC2, ETNPPL, EXD2, F3, F8A1, F8A2, F8A3, FAHD2A, FAHD2B, FARP1, FBXL16, FGGY,
FHL1, FLNB, FLNC, FOXO1, FOXP1, FTL, FUBP1, FUBP3, FUS, GAA, GABRA4, GADD45GIP1, GFAP, GFRA2, GGACT, GLG1, GLRX2, GLUL, GMPR, GNAI2, GNB5, GNG11, GOLGA2, GPALPP1, GPCPD1,
GPM6B, GPR158, GPRASP1, GPRASP2, GPSM2, GRIA3, GRID1, GRM2, GRM3, GRM5, GSTO1, GSTP1, HACL2, HADHA, HADHB, HECW2, HMBS, HMGCS2, HNRNPH2, HOMER1, HOMER3, HPCA, HPCAL1, HSD17B4, HTRA1,
HTT, IGF2R, IL33, IMPDH1, INF2, INPP4A, INPP5J, IQGAP2, ITCH, ITIH3, ITPKA, ITPR1, JCAD, KALRN, KCNIP2, KCNJ4, KCTD16, KHDC4, KIAA1217, KIAA1549L, KYAT3, LCP1, LINGO1, LMNB2, LMO7,
LPCAT4, LRP1, LRRC10B, LSS, LUC7L, LZTS3, MACROD1, MAST3, MCCC2, MDM4, ME2, METAP2, MINK1, MLF2, MLIP, MLYCD, MPP7, MRI1, MRPL15, MRPL38, MTUS2, MYCBP2, MYL4, NAALAD2, NACAD,
NAGK, NAT14, NCALD, NDE1, NDUFAF5, NECAB2, NEK7, NETO2, NGEF, NGFR, NIT2, NLRX1, NMNAT3, NPL, NPM3, NPTX1, NPTXR, NRN1, NTAQ1, NTRK3, NTS, OCIAD1, OLFM2, OPALIN, OSBPL8,
PADI2, PARS2, PCBP2, PCDHB4, PCK2, PCP4, PCSK1, PCYT1B, PDE10A, PDE1B, PDE2A, PDE4A, PDE7B, PDE8A, PDE8B, PDPK1, PDPK2P, PENK, PFAS, PGAM2, PHACTR1, PHF14, PHYHIP, PITPNB, PITPNM2,
PITPNM3, PITRM1, PLCB1, PLIN3, PLTP, PMM2, PNISR, POFUT1, POR, POT1, PPP1CA, PPP1R16B, PPP1R1A, PPP1R1B, PPP1R9A, PPP3CA, PPP4C, PPP4R4, PREPL, PRKAR2A, PRKCA, PRKCB, PRKCE, PRKRA, PRR36,
PRRC2C, PRRT3, PSMA7, PSMB6, PSME1, PSME2, PTK2B, PTPN5, PTPRF, PTPRS, QDPR, QRICH1, RAB1A, RAB21, RAB3D, RABEP2, RAP1GAP, RASD2, RASGRP2, RBFOX1, RBM25, RBM3, RCN1, REM2, RGS14,
RGS20, RGS7BP, RGS9, RIMS1, RIN1, RING1, RNF216, RNF7, RPH3A, RPS6KA4, RRAGD, RTN4IP1, RTN4R, RYR2, RYR3, SAMD14, SCN2B, SCN4B, SCRN2, SCRN3, SEC14L1, SEC14L3, SEC22A, SEC23IP, SEMA7A,
SERINC5, SERPINB1, SGTA, SGTB, SH2D5, SH3BGRL, SH3RF2, SHANK3, SHB, SHMT2, SLC12A6, SLC19A1, SLC24A2, SLC25A24, SLC30A3, SLC4A3, SLC8A3, SLMAP, SMAP2, SMCHD1, SMURF1, SNAP91, SND1, SNTB1, SNX1,
SNX25, SOD2, SORBS1, SORBS2, SORCS2, SORCS3, SPAG5, SPARCL1, SPATA13, SPATA2L, SPEG, SPON1, SPTBN2, SRR, STAC2, STOML2, STRN, STX12, SYNGAP1, SYNPO, SYNPO2, TANC2, TATDN1, TBC1D10A, TBC1D4,
THA1P, THEM6, THSD7A, TIAM2, TIPE1, TLN1, TLNRD1, TMA16, TMEM130, TMEM132B, TMEM278, TMEM43, TMOD1, TOR1AIP2, TP53BP1, TPP1, TRERF1, TRIM28, TRIM46, TRIP12, TRMT10C, TRMU, TSPAN15, TTPAL, TUBGCP4,
TWF2, UBXN2B, UNC13A, VIM, VIP, WDR73, WIPF3, XPA, YOD1, ZCCHC8, ZNF219
